Organism: Homo sapiens
Source: ChEA3 benchmark signatures
Content: genes that go up after a single transcription factor is knocked out, knocked down or overexpressed (GEO study)

Genes (277):
ACAT2 ACIN1 AHCYL1 AKR1B1 AKR1D1 ALDH7A1 AMY1C ANXA1 ANXA2 AP2S1 ARID3A ARL6IP1 ATF4 ATP5F1EP2 ATP5MF ATP5PF ATP6V0E1 BAMBI BASP1 BEX3 BMP4 CALM2 CALM3 CALR CARHSP1
CCND1 CCND2 CCR6 CCT3 CDC37 CDC42EP4 CDH1 CDH3 CDK4 CDKN1A CGN CHCHD2 CITED2 CKAP4 CLEC2D CMTM7 CNTNAP2 COL1A1 COL1A2 COPS3 COX4I1 COX6B1 COX6C CRABP2 CST1
CYB5B DBI DCAKD DDIT4 DNAJA1 DNAJC28 DNMT1 DYNLL1 EEF1A1 EEF1B2 EEF1G EFNA1 EIF3I ENO1 EPB41L4A-AS1 ERH ERP29 EZR FAU FDFT1 FGFR3 FLNC FOXO4 FRAT2 FSCN1
FTL GAPDH GDI2 GINS2 GJA1 GLO1 GNAS GPX1 GSTO1 GSTP1 H2AZ1 H3P6 HADH HAND1 HDAC1 HMGN1 HNRNPA1P33 HSPE1 ID1 ID2 ID3 IDH1 IGDCC3 IGF2BP2 IGFBP5
IL18 INIP IRX3 ISL1 KRT19 KRT8 LASP1 LDHB LEFTY1 LEFTY2 LILRB3 LITAF LMNB1 LRATD2 LY6E MALSU1 MARCKS MARCKSL1 MAT2A MCM3 MGST3 MLLT11 MRPS21 MRPS6 MYL6
NBDY NDUFA11 NDUFA13 NDUFA3 NDUFA8 NFKBIA NHERF1 NME1 NME1-NME2 NME4 NMRAL1 NREP PAM PDCD7 PDHB PDLIM1 PET100 PFDN5 PGRMC1 PHPT1 PIM1 PKDCC PLIN3 PLTP PNPT1
POLR2G POMP PPIAL4A PPME1 PRDX1 PRSS8 PSMA6 PSMB2 PSMB5 PSMB6 PSMB7 PSMC5 PSME2 PTMS PTPRF RAB5B RACK1 RBP1 RHOC RPL11 RPL13A RPL13AP20 RPL13AP6 RPL18 RPL19
RPL23 RPL27 RPL3 RPL34 RPL35 RPL35A RPL36AL RPL38 RPL39 RPL7A RPL7L1 RPL9 RPLP0 RPLP2 RPN1 RPS13 RPS15A RPS2 RPS20 RPS25 RPS27 RPS27A RPS27L RPS28 RPS3
RPS3A RPS4X RPS6 RPS8 RPS9 RPSAP9 RRM1 S100A4 SAE1 SAT1 SEC11A SEC61A1 SEMA6A SERF2 SERPINE2 SERPINH1 SFRP1 SFRP2 SGSM2 SHISA5 SLC20A1 SLC25A5 SLC44A2 SLC71A3P SLC7A5
SMARCC1 SNAR-A1 SNHG5 SNRPD2 SNRPF SOCS2 SOD1 SPARC SPHK2 SPP1 SRP14 SRRT SRSF2 SRSF6 SSBP1 STIP1 STMN3 STOM SUMO2 SUMO3 TCEAL9 TEAD2 TECR TK1 TM7SF2
TMA7 TMED9 TMEM258 TMEM54 TMEM97 TMSB10 TOMM5 TOMM7 TPM1 TRMT5 TUBA1A TUBA1B TUBA1C TUBB TUBB2A TUBB2B TUBB4B TXN TXNIP TYRO3 UBB UBL5 UCHL1 UCP2 UNG
UQCRHL WARS1

Experiment: POU5F1 KD HUMAN GSE34904 CREEDSID GENE 1350 UP
